Gene list: PLEKHA5
Organism: Homo sapiens
Source: Harmonizome dataset CM4AI KOLF21J CRISPRi Gene Perturbation Atlas
Set type: gene perturbation
Association: gene-gene perturbation associations by differential expression of gene A following perturbation of gene B
Measurement: gene expression by RNA-seq
pleckstrin homology domain containing, family A member 5.  (NCBI Entrez Gene Database, 54477)

Increased expression (263):
SELPLG, DCAF4L1, BTLA, TOMM20L, DDN, AZGP1, MRPL53, PDZD9, GSTM2, PERM1, RNF43, KCNJ5, GABRA2, TSGA13, MUC6, ZNF17, ATP6V1H, LRRD1, FAM167B, C1orf52, WDR87, ZNF491, SLC26A3, ADGRE3, SDR9C7,
HTR5A, PGAM4, F8A3, BIRC3, GCKR, ACY3, TNFSF4, CFAP53, GAD1, KIAA1755, DNAH2, PANO1, LEP, CYP4B1, SNAI2, HRK, ELL3, KLLN, TAS2R19, TRPV3, BAAT, OXTR, CPB1, TTLL9, TTLL2,
PRSS35, TMEM121, COL15A1, NPIPA5, SETSIP, MUC20, HIGD1C, LOC124900192, H2BC1, CAPN9, MYH1, RHCG, C9orf43, SLC2A2, SLC2A7, NUP37, GIPR, TMPRSS4, PROC, ZNF441, MYORG, SPACA9, LRRC8C-DT, CPNE8-AS1, IRF2-DT,
LOC122526780, ACP7, GLYATL1B, CHCT1, TEKTIP1, SLC49A3, CCDC187, CARMIL3, CBLIF, TSPAN8, LY6K, MLANA, MSX1, GOLGA6L4, GAPDHS, TNFRSF18, PCDHA3, RLBP1, EFHB, FAM153A, ZNF98, KLHL34, MAMSTR, RNF17, CXCL14,
DMBX1, CSAG3, WNT9B, NPIPB7, PABPC1L2A, ARHGAP19, VCX3B, LRRC3C, PLB1, ZFP3, CDKN2A, FAM186A, FAM186B, KIRREL2, R3HDML, IBA57, RNASE11, FBP1, ABTB1, CDH12, ALDH3B1, FAM209B, TTC9B, APBB1IP, MRI1,
PDZRN4, EGR2, OXSM, LMOD1, F10, OR56A4, LCNL1, EFCAB3, ADGRA2, LYG2, LYG1, AQP4, CXCR2, PKHD1L1, GET4, TEX12, SVOP, CRYBA4, EFCAB12, GLDN, NOTCH4, TMEM253, NAT2, PLA2G2C, AOC2,
OTP, CCNA1, PCSK1, C10orf105, CCNI2, MYH7B, PLD6, SIGLEC15, XIRP2, TMEM31, ATP10B, SLC38A8, GTF2H3, CLEC4A, CD27, TCAP, FLRT3, GCNT3, SFN, KIF19, AOC1, DCST1, SCGB1A1, C17orf78, DNAH1,
NKPD1, LY6G6D, NTNG2, GH1, PPP1R3C, CHP2, CHAD, FGF18, SLC8A3, HSPB2, ASCL3, SEMG1, HTR2A, KRT16, ZC3H11B, CD226, MS4A12, NBPF8, NRGN, ANKRD62, PLA2G4B, SPATA32, MAGEC3, CNBD1, ABCG8,
NAPEPLD, ECEL1, THAP3, ZNF343, STK31, SNCG, DEPDC4, TMC6, CSNK1E, ZNF532, ZZEF1, USP37, FH, ZNF70, SLC5A8, PDE2A, MAK16, IFT43, MMD, MBP, PRKCB, PDE11A, JSRP1, ALG5, SMIM7,
HPSE2, SRC, P2RX5, TLCD2, CALU, PHF11, TSR1, DNAJC13, ARHGAP28, TSHZ3, IGF2BP1, TLE4, CHPT1, EDARADD, TRIM71, CAMK1D, RNF114, HTT, MOB3C, FBXO43, ALDH5A1, CHGB, HDAC10, HYAL1, ENTPD7,
MTARC1, ABHD8, CTH, MPP1, UFM1, SGCB, EXT2, PTGES3L, MLX, PRKCD, PLXNB2, CBX5, MADD

Decreased expression (135):
- DSC3 (desmocollin 3)
- KCNC3 (potassium voltage-gated channel subfamily C member 3)
- VARS2 (valyl-tRNA synthetase 2, mitochondrial)
- SPDYA (speedy/RINGO cell cycle regulator family member A)
- CP (ceruloplasmin)
- RARA (retinoic acid receptor alpha)
- AP1G2 (adaptor related protein complex 1 subunit gamma 2)
- SEMA7A (semaphorin 7A (JohnMiltonHagen blood group))
- DIABLO (diablo IAP-binding mitochondrial protein)
- EFHD1 (EF-hand domain family member D1)
- PRIMPOL (primase and DNA directed polymerase)
- ADRM1 (ADRM1 26S proteasome ubiquitin receptor)
- THAP7 (THAP domain containing 7)
- MEIS3 (Meis homeobox 3)
- HIBCH (3-hydroxyisobutyryl-CoA hydrolase)
- H4C4 (H4 clustered histone 4)
- HYAL3 (hyaluronidase 3)
- ACSL6 (acyl-CoA synthetase long chain family member 6)
- DCDC1 (doublecortin domain containing 1)
- PRSS51 (serine protease 51)
- DISP2 (dispatched RND transporter family member 2)
- RUNDC3A (RUN domain containing 3A)
- CMKLR1 (chemerin chemokine-like receptor 1)
- PMP22 (peripheral myelin protein 22)
- IZUMO1 (izumo sperm-oocyte fusion 1)
- RBM34 (RNA binding motif protein 34)
- TMC2 (transmembrane channel like 2)
- PCDHGA11 (protocadherin gamma subfamily A, 11)
- ZNF582 (zinc finger protein 582)
- LTBR (lymphotoxin beta receptor)
- SPATA31H1 (SPATA31 subfamily H member 1)
- CYP7B1 (cytochrome P450 family 7 subfamily B member 1)
- WDR5B (WD repeat domain 5B)
- PPP1R42 (protein phosphatase 1 regulatory subunit 42)
- LIF (LIF interleukin 6 family cytokine)
- H4C1 (H4 clustered histone 1)
- SLC11A1 (solute carrier family 11 member 1)
- TENT5D (terminal nucleotidyltransferase 5D)
- HSD17B1 (hydroxysteroid 17-beta dehydrogenase 1)
- RRH (retinal pigment epithelium-derived rhodopsin homolog)
- CFAP418 (cilia and flagella associated protein 418)
- TEX11 (testis expressed 11)
- ITPRID1 (ITPR interacting domain containing 1)
- HLA-G (major histocompatibility complex, class I, G)
- ZNF547 (zinc finger protein 547)
- SV2B (synaptic vesicle glycoprotein 2B)
- ZNF524 (zinc finger protein 524)
- G0S2 (G0/G1 switch 2)
- KLF9 (KLF transcription factor 9)
- CLIC5 (CLIC family member 5)
- ZNF696 (zinc finger protein 696)
- SNCA (synuclein alpha)
- TUBA1A (tubulin alpha 1a)
- FUZ (fuzzy planar cell polarity protein)
- SYCE2 (synaptonemal complex central element protein 2)
- PLAGL1 (PLAG1 like zinc finger 1)
- HDGFL3 (HDGF like 3)
- MT1F (metallothionein 1F)
- SLC39A14 (solute carrier family 39 member 14)
- ACTR6 (actin related protein 6)
- CRY2 (cryptochrome circadian regulator 2)
- MYBL1 (MYB proto-oncogene like 1)
- PLEKHA5 (pleckstrin homology domain containing A5)
- CEP126 (centrosomal protein 126)
- SDHD (succinate dehydrogenase complex subunit D)
- H2AC4 (H2A clustered histone 4)
- ATP8B1 (ATPase phospholipid transporting 8B1)
- FBXO9 (F-box protein 9)
- MGAT4C (MGAT4 family member C)
- HS6ST2 (heparan sulfate 6-O-sulfotransferase 2)
- ANKRD18A (ankyrin repeat domain 18A)
- RASA3 (RAS p21 protein activator 3)
- GALNT18 (polypeptide N-acetylgalactosaminyltransferase 18)
- PSMC6 (proteasome 26S subunit, ATPase 6)
- PEX7 (peroxisomal biogenesis factor 7)
- OLA1 (Obg like ATPase 1)
- DPP8 (dipeptidyl peptidase 8)
- NBDY (negative regulator of P-body association)
- NTAQ1 (N-terminal glutamine amidase 1)
- LAMC2 (laminin subunit gamma 2)
- RRS1 (regulator of ribosome synthesis 1)
- LINC02610 (long independently transcribed non-coding RNA 2610)
- IL13RA1 (interleukin 13 receptor subunit alpha 1)
- NEK8 (NIMA related kinase 8)
- BEND5 (BEN domain containing 5)
- WDR81 (WD repeat domain 81)
- GNB3 (G protein subunit beta 3)
- GOLGA8A (golgin A8 family member A)
- WNT5A (Wnt family member 5A)
- SLU7 (spliceosome associated SLU7)
- FHIT (fragile histidine triad diadenosine triphosphatase)
- NCOA7 (nuclear receptor coactivator 7)
- PIR (pirin)
- GPR141 (G protein-coupled receptor 141)
- ATP5MC3 (ATP synthase membrane subunit c locus 3)
- TK1 (thymidine kinase 1)
- CFL1 (cofilin 1)
- DNAH14 (dynein axonemal heavy chain 14)
- ERLIN2 (ER lipid raft associated 2)
- ICE1 (interactor of little elongation complex ELL subunit 1)
- SMIM13 (small integral membrane protein 13)
- FRMPD3 (FERM and PDZ domain containing 3)
- CCDC39 (coiled-coil domain 39 molecular ruler complex subunit)
- TMEM150C (transmembrane protein 150C)
- PITPNM1 (phosphatidylinositol transfer protein membrane associated 1)
- NPIPB4 (nuclear pore complex interacting protein family member B4)
- SYT10 (synaptotagmin 10)
- TALDO1 (transaldolase 1)
- GPR139 (G protein-coupled receptor 139)
- MCAM (melanoma cell adhesion molecule)
- ZNF90 (zinc finger protein 90)
- SLC25A38 (solute carrier family 25 member 38)
- CA10 (carbonic anhydrase 10 (inactive))
- GRIN2B (glutamate ionotropic receptor NMDA type subunit 2B)
- CEP72 (centrosomal protein 72)
- CEP290 (centrosomal protein 290)
- AURKB (aurora kinase B)
- CDC14B (cell division cycle 14B)
- ANKRD10 (ankyrin repeat domain 10)
- AP2B1 (adaptor related protein complex 2 subunit beta 1)
- ZFP69B (ZFP69 zinc finger protein B)
- SPDYE18 (speedy/RINGO cell cycle regulator family member E18)
- ACYP1 (acylphosphatase 1)
- NETO2 (neuropilin and tolloid like 2)
- RPL17 (ribosomal protein L17)
- CIB2 (calcium and integrin binding family member 2)
- EIF3B (eukaryotic translation initiation factor 3 subunit B)
- PPP2CB (protein phosphatase 2 catalytic subunit beta)
- PKN2 (protein kinase N2)
- ARHGEF3 (Rho guanine nucleotide exchange factor 3)
- PLEKHH2 (pleckstrin homology, MyTH4 and FERM domain containing H2)
- CASP6 (caspase 6)
- LRAT (lecithin retinol acyltransferase)
- CCP110 (centriolar coiled-coil protein 110)
- EIF5 (eukaryotic translation initiation factor 5)
